Gene set: CPC001 HCC515 24H-ntncb hydrochloride-10.0
Species: Homo sapiens
Database: Enrichr library LINCS L1000 Chem Pert
Set type: genes differentially expressed after treatment with a drug or compound
Resource: https://clue.io/

Up-regulated or higher (100):
- ATXN2L (ataxin 2 like)
- DLGAP1 (DLG associated protein 1)
- TAX1BP1 (Tax1 binding protein 1)
- ABHD5 (abhydrolase domain containing 5, lysophosphatidic acid acyltransferase)
- HTR5A (5-hydroxytryptamine receptor 5A)
- ABL1 (ABL proto-oncogene 1, non-receptor tyrosine kinase)
- CLTA (clathrin light chain A)
- ATXN10 (ataxin 10)
- CLEC1B (C-type lectin domain family 1 member B)
- DNAJA2 (DnaJ heat shock protein family (Hsp40) member A2)
- ALDOA (aldolase, fructose-bisphosphate A)
- CR2 (complement C3d receptor 2)
- COL1A1 (collagen type I alpha 1 chain)
- GHR (growth hormone receptor)
- CHRND (cholinergic receptor nicotinic delta subunit)
- NRF1 (nuclear respiratory factor 1)
- SPP1 (secreted phosphoprotein 1)
- SCCPDH (saccharopine dehydrogenase (putative))
- ABI2 (abl interactor 2)
- GNG5 (G protein subunit gamma 5)
- TRIM13 (tripartite motif containing 13)
- ZC3H13 (zinc finger CCCH-type containing 13)
- H2BC8 (H2B clustered histone 8)
- NOTCH1 (notch receptor 1)
- CLPX (caseinolytic mitochondrial matrix peptidase chaperone subunit X)
- ADCY9 (adenylate cyclase 9)
- CPOX (coproporphyrinogen oxidase)
- CASQ2 (calsequestrin 2)
- EI24 (EI24 autophagy associated transmembrane protein)
- CLCN7 (Cl-/H+ antiporter 7)
- CPD (carboxypeptidase D)
- ITPKA (inositol-trisphosphate 3-kinase A)
- CBFA2T2 (CBFA2/RUNX1 partner transcriptional co-repressor 2)
- ARID5B (AT-rich interaction domain 5B)
- HIGD1B (HIG1 hypoxia inducible domain family member 1B)
- ELAVL4 (ELAV like RNA binding protein 4)
- SMC1A (structural maintenance of chromosomes 1A)
- CBLL1 (Cbl proto-oncogene like 1)
- ADRA1A (adrenoceptor alpha 1A)
- CLCNKB (chloride voltage-gated channel Kb)
- CDC20 (cell division cycle 20)
- DNAJC9 (DnaJ heat shock protein family (Hsp40) member C9)
- DHRS7 (dehydrogenase/reductase 7)
- GMNN (geminin DNA replication inhibitor)
- DLGAP4 (DLG associated protein 4)
- VWA7 (von Willebrand factor A domain containing 7)
- CDK2 (cyclin dependent kinase 2)
- CRAT (carnitine O-acetyltransferase)
- CHRDL1 (chordin like 1)
- CACYBP (calcyclin binding protein)
- CDK4 (cyclin dependent kinase 4)
- AMZ2 (archaelysin family metallopeptidase 2)
- MAPKBP1 (mitogen-activated protein kinase binding protein 1)
- RGS9 (regulator of G protein signaling 9)
- POLD4 (DNA polymerase delta 4, accessory subunit)
- CA12 (carbonic anhydrase 12)
- CD44 (CD44 molecule (IN blood group))
- DSG2 (desmoglein 2)
- CCR9 (C-C motif chemokine receptor 9)
- DTL (denticleless E3 ubiquitin protein ligase adapter)
- FBXO24 (F-box protein 24)
- CACNA1D (calcium voltage-gated channel subunit alpha1 D)
- DBI (diazepam binding inhibitor, acyl-CoA binding protein)
- CDH3 (cadherin 3)
- BATF (basic leucine zipper ATF-like transcription factor)
- EPPK1 (epiplakin 1)
- EP400 (E1A binding protein p400)
- COL4A3 (collagen type IV alpha 3 chain)
- IGHM (immunoglobulin heavy constant mu)
- FN1 (fibronectin 1)
- ANXA2P2 (annexin A2 pseudogene 2)
- NAXD (NAD(P)HX dehydratase)
- ITPR2 (inositol 1,4,5-trisphosphate receptor type 2)
- CDK10 (cyclin dependent kinase 10)
- OAT (ornithine aminotransferase)
- HEG1 (heart development protein with EGF like domains 1)
- DEFB1 (defensin beta 1)
- BMP3 (bone morphogenetic protein 3)
- HNF4A (hepatocyte nuclear factor 4 alpha)
- FRS2 (fibroblast growth factor receptor substrate 2)
- ARHGAP28 (Rho GTPase activating protein 28)
- ASCL1 (achaete-scute family bHLH transcription factor 1)
- EPRS1 (glutamyl-prolyl-tRNA synthetase 1)
- COPS7B (COP9 signalosome subunit 7B)
- COPS8 (COP9 signalosome subunit 8)
- DCPH1 (damage control phosphatase 1)
- KBTBD11 (kelch repeat and BTB domain containing 11)
- PAPOLA (poly(A) polymerase alpha)
- ELP4 (elongator acetyltransferase complex subunit 4)
- WIPF2 (WAS/WASL interacting protein family member 2)
- CRISP1 (cysteine rich secretory protein 1)
- CXCL11 (C-X-C motif chemokine ligand 11)
- BTF3P11 (basic transcription factor 3 pseudogene 11)
- AIPL1 (AIP like 1 HSP90 co-chaperone)
- CFAP45 (cilia and flagella associated protein 45)
- STK10 (serine/threonine kinase 10)
- ANXA2P1 (annexin A2 pseudogene 1)
- CIZ1 (CDKN1A interacting zinc finger protein 1)
- GNB5 (G protein subunit beta 5)
- PTK2B (protein tyrosine kinase 2 beta)

Down-regulated or lower (136):
CDKN1C, HROB, CD47, ABHD6, FGFR2, GTF2A1, H2AC8, AVEN, TGFBR2, ADI1, IL1B, AMBRA1, BCL2, ACRV1, CDC16, ASTN1, ASNS, APPBP2, UBE3C, ALOX12, ARL1, KDELR2, BIRC3, LINC01565, GNA15,
DEGS1, CCDC40, ACTB, GPATCH3, LSR, ELOVL5, GUCY1A2, DNAJC1, CCDC33, BTN3A1, ABHD2, PSME2, ARHGEF6, ADAMTS7, JMJD6, FOLH1, CADM4, CIRBP, LAGE3, ADGRA2, ATP8B4, KHDC4, CALU, ADGRE3, EGFR,
PLCB3, GNAS, ACSBG1, REX1BD, FERMT2, FUBP1, DNASE1L1, HAL, NENF, CLDN9, AP1M2, CHRNA4, LINC00574, YJU2, ELMO1, GNB3, BCLAF1, ALOX12B, ASB1, STAT5B, GAS7, CREBBP, GK, ZC2HC1C, FAM53B,
APAF1, DCAKD, GPX7, DEPDC1, ARPC2, PIGH, BACH1, ARAP3, COL4A6, CES3, PPP1R13B, CD84, DKC1, DDX47, CREBZF, IPO9, CTRL, GFI1B, CD207, ARMC8, FUT2, CLTC, ARL3, BAD, PUF60,
CNOT4, DUSP3, AGRN, DCAF8, AMD1, ARHGAP35, COL10A1, DAXX, COL5A1, AMH, TRAM2, HLA-DRA, SACK1E, HLA-DMA, CDKL5, RPN1, CACNA1I, FRAT1, TIMM17B, CIAO3, GNPDA1, ATP5MJ, EED, TFDP1, EPB41L1,
GUCA2B, KEAP1, APOA1, AKAP9, TOR1A, ARHGAP26, IKBKE, ALDH6A1, CDH18, PIGB, DNAH9
